Gene list: CPC006 OV7 6H-curcubitacin i-10.0
Species: Homo sapiens
Database: Enrichr library LINCS L1000 Chem Pert
Set type: genes differentially expressed after treatment with a drug or compound
Resource: https://clue.io/

Up-regulated or higher (80):
- CDHR1 (cadherin related family member 1)
- KXD1 (KxDL motif containing 1)
- GPC1 (glypican 1)
- BNC2 (basonuclin zinc finger protein 2)
- ERLIN1 (ER lipid raft associated 1)
- HNRNPUL2 (heterogeneous nuclear ribonucleoprotein U like 2)
- PYGL (glycogen phosphorylase L)
- NPR2 (natriuretic peptide receptor 2)
- RFC2 (replication factor C subunit 2)
- WDR26 (WD repeat domain 26)
- C11ORF48
- AGL (amylo-alpha-1,6-glucosidase and 4-alpha-glucanotransferase)
- ACTG1 (actin gamma 1)
- DNAL4 (dynein axonemal light chain 4)
- RRP1B (ribosomal RNA processing 1B)
- NOS3 (nitric oxide synthase 3)
- E2F2 (E2F transcription factor 2)
- GAP43 (growth associated protein 43)
- PIP4K2B (phosphatidylinositol-5-phosphate 4-kinase type 2 beta)
- BARX1 (BARX homeobox 1)
- CLN3 (CLN3 lysosomal/endosomal transmembrane protein, battenin)
- CDKN1B (cyclin dependent kinase inhibitor 1B)
- BTD (biotinidase)
- HNRNPDL (heterogeneous nuclear ribonucleoprotein D like)
- GULP1 (GULP PTB domain containing engulfment adaptor 1)
- ADH5 (alcohol dehydrogenase 5 (class III), chi polypeptide)
- AP3S2 (adaptor related protein complex 3 subunit sigma 2)
- GNL2 (G protein nucleolar 2)
- EPHA3 (EPH receptor A3)
- HSD17B11 (hydroxysteroid 17-beta dehydrogenase 11)
- HEMK1 (HemK methyltransferase 1, mitochondrial release factors N(5)-glutamine)
- FBXL12 (F-box and leucine rich repeat protein 12)
- TFDP1 (transcription factor Dp-1)
- BCL2L14 (BCL2 like 14)
- CIB2 (calcium and integrin binding family member 2)
- CD81 (CD81 molecule)
- B3GNT1
- NUSAP1 (nucleolar and spindle associated protein 1)
- ATP6V1E1 (ATPase H+ transporting V1 subunit E1)
- PTK2B (protein tyrosine kinase 2 beta)
- GAA (alpha glucosidase)
- BOP1 (BOP1 ribosomal biogenesis factor)
- POLD4 (DNA polymerase delta 4, accessory subunit)
- MNAT1 (MNAT1 component of CDK activating kinase)
- ASRGL1 (asparaginase and isoaspartyl peptidase 1)
- FCER1G (Fc epsilon receptor Ig)
- KIF5C (kinesin family member 5C)
- CGGBP1 (CGG triplet repeat binding protein 1)
- APEH (acylaminoacyl-peptide hydrolase)
- RBM15B (RNA binding motif protein 15B)
- C2CD5 (C2 calcium dependent domain containing 5)
- HNF4G (hepatocyte nuclear factor 4 gamma)
- APOE (apolipoprotein E)
- HRC (histidine rich calcium binding protein)
- ATP6V0E1 (ATPase H+ transporting V0 subunit e1)
- ABCD3 (ATP binding cassette subfamily D member 3)
- TLCD3A (TLC domain containing 3A)
- TCERG1 (transcription elongation regulator 1)
- ANP32A (acidic nuclear phosphoprotein 32 family member A)
- CD24 (CD24 molecule)
- DYNC2LI1 (dynein cytoplasmic 2 light intermediate chain 1)
- CA14 (carbonic anhydrase 14)
- KLHL21 (kelch like family member 21)
- GLRA3 (glycine receptor alpha 3)
- SLC19A4P (solute carrier family 19 member 4, pseudogene)
- CEP85 (centrosomal protein 85)
- EPOR (erythropoietin receptor)
- CENPM (centromere protein M)
- IRS4 (insulin receptor substrate 4)
- MPIG6B (megakaryocyte and platelet inhibitory receptor G6b)
- ERG (ETS transcription factor ERG)
- ANKRD12 (ankyrin repeat domain 12)
- UBQLN2 (ubiquilin 2)
- MVB12B (multivesicular body subunit 12B)
- CDH3 (cadherin 3)
- DERA (deoxyribose-phosphate aldolase)
- FNDC3A (fibronectin type III domain containing 3A)
- CCL25 (C-C motif chemokine ligand 25)
- TMCO1 (transmembrane and coiled-coil domains 1)
- GLO1 (glyoxalase I)

Down-regulated or lower (78):
ADA, AHNAK, AKAP13, AKTIP, ALDH7A1, ANXA2P1, ANXA2P2, ASGR2, ATP6V0C, B4GALT7, BAD, BBS9, BHLHE40, CCL5, CDC16, CEBPZ, CHL1, CLCNKB, COL4A3, COPZ1, CPN2, CPSF7, CUL4B, CYP51A1, DCAF6,
DICER1, DLK2, DTX2, EHMT1, ELL, ETF1, FGA, GM2A, GMDS, H4C4, HAX1, HBB, HOXA11, IDUA, IL16, IQSEC3, IREB2, ITCH, ITGA8, JMJD7, KAZALD1, KBTBD11, KCNK15, KLHL22, KLHL23,
L1CAM, LINC01565, MTERF3, NPEPL1, NR0B1, NR0B2, NR4A2, NRP1, OAZ2, OLFML2B, PIGF, PLEKHH3, PRPF18, PRR14, PTMA, PTPN21, REEP4, RPA1, RREB1, RUVBL1, SHTN1, TCF12, TDRD3, TEF, TGFB1,
TPSB2, ULK2, XBP1
